Organism: Homo sapiens
Source: Enrichr library LINCS L1000 Chem Pert
Set type: genes differentially expressed after treatment with a drug or compound
Resource: https://clue.io/

Up-regulated or higher (50):
NPTX2, CDKN1C, DDIT4, TM4SF1, VWF, CLGN, RAP1GAP, MAP1B, CBS, STC2, AKR1B10, ARL4A, STC1, RASA1, YARS1, PCOLCE, SLC67A1, TSKU, CHST15, PHGDH, LDLR, PDGFRA, GSTM3, S100P, GULP1,
MTHFD2, DAXX, GAL, SLC7A11, PCK1, IGFBP1, PCK2, CLCA4, SHMT2, ASNS, CDA, SLC3A2, NUPR1, GCNT3, PTGIS, COLEC12, WARS1, VAT1, PLPP2, PSAT1, EIF4EBP1, FTH1, GPX2, SQSTM1, PDGFD

Down-regulated or lower (33):
- TSPAN13 (tetraspanin 13)
- BIRC5 (baculoviral IAP repeat containing 5)
- NDFIP1 (Nedd4 family interacting protein 1)
- FEN1 (flap structure-specific endonuclease 1)
- H2AX (H2A.X variant histone)
- CCND2 (cyclin D2)
- ASCL1 (achaete-scute family bHLH transcription factor 1)
- KCNJ15 (potassium inwardly rectifying channel subfamily J member 15)
- FABP7 (fatty acid binding protein 7)
- TACSTD2 (tumor associated calcium signal transducer 2)
- TBX3 (T-box transcription factor 3)
- HBB (hemoglobin subunit beta)
- F3 (coagulation factor III, tissue factor)
- MAL (mal, T cell differentiation protein (MAL blood group))
- SPEN (spen family transcriptional repressor)
- CKS2 (CDC28 protein kinase regulatory subunit 2)
- GZMB (granzyme B)
- IFIT1 (interferon induced protein with tetratricopeptide repeats 1)
- DNAJC9 (DnaJ heat shock protein family (Hsp40) member C9)
- EXOSC4 (exosome component 4)
- PTHLH (parathyroid hormone like hormone)
- MSH6 (mutS homolog 6)
- HSPA8 (heat shock protein family A (Hsp70) member 8)
- LTF (lactotransferrin)
- CADM1 (cell adhesion molecule 1)
- DHRS2 (dehydrogenase/reductase 2)
- LUM (lumican)
- IFI27 (interferon alpha inducible protein 27)
- RHOB (ras homolog family member B)
- H2BC8 (H2B clustered histone 8)
- CDK1 (cyclin dependent kinase 1)
- SPARC (secreted protein acidic and cysteine rich)
- CCNA2 (cyclin A2)

Set: LJP007 HEPG2 24H-pazopanib-10
